GSE95688 1 V 3 GLUTATHIONE MOUSE
Mus musculus, Enrichr library RummaGEO DrugPerturbations 2025

Study: GSE95688
Set type: genes differentially expressed after treatment with a drug or compound
Resource: https://rummageo.com/

Up-regulated or higher (611):
Aagab, Aatf, Abcc6, Abhd5, Abtb2, Acbd5, Acta2, Actr1a, Actr3, Adam10, Adi1, Adrm1, Ahsa1, Aimp1, Ak2, Akirin1, Akt1s1, Aktip, Amph, Ankrd46, Ap2a1, Ap2m1, Ap3s1, Apba1, Apba3,
Arfgap2, Arhgap42, Arhgef37, Arid3b, Arih2, Ark2c, Arl5a, Armc6, Arvcf, Ascc1, Ascc2, Asdurf, Atf1, Atf4, Atf5, Atg10, Atg12, Atg3, Atmin, Atp6v1b2, Aurkaip1, B3gnt5, Bag5, Bag6, Basp1,
Bbc3, Bcar3, Bcat2, Bcl2l2, Bcl7b, Bfsp2, Blvra, Bmp2k, Bola3, Brsk2, Bsdc1, Btf3, Btf3l4, Cab39, Cacng4, Cap2, Capn2, Caprin2, Card6, Carhsp1, Cars1, Casp7, Catsper2, Ccdc117, Ccdc174,
Ccdc6, Ccdc73, Ccng1, Ccni, Cct2, Cct5, Cct7, Cd24a, Cdc42ep4, Cdkn1c, Cdnf, Cela1, Cerk, Ces5a, Chchd5, Chchd7, Chmp2a, Chpt1, Chrna4, Chst2, Cisd3, Clic4, Clic5, Clip3, Cnrip1,
Cog2, Cog6, Cops2, Coro2b, Cox4i1, Cox7c, Cpeb2, Cpt2, Cript, Csde1, Csrp1, Cstf2, Ctnna2, Ctnnbl1, Cttnbp2, Cul3, Cyp7b1, Cyrib, Dazap2, Dbnl, Dcun1d4, Ddx59, Dhx32, Dlg1, Dlg3,
Dmwd, Dnajb1, Dnajb2, Dnase2b, Dner, Dnttip2, Dr1, Drc11l, Drosha, Dtnbp1, Dym, Eaf1, Ebna1bp2, Eef1a1, Eef1d, Eef1g, Eef2, Eepd1, Efhd2, Eif2a, Eif2b1, Eif2s1, Eif3d, Eif3e, Eif3f,
Eif3g, Eif3h, Eif3l, Eif3m, Eif4b, Eif4e3, Eif5, Eif5b, Emg1, Entpd1, Entrep2, Epn1, Epn2, Etfa, Etv5, Exoc4, Exosc2, Ext1, Faf1, Faim2, Fam131a, Fam219b, Fam220a, Fam89a, Fars2,
Fau, Fblim1, Fbxo25, Fbxw11, Fgfrl1, Fip1l1, Flot2, Fn3k, Fnta, FTL, Fxn, Fxr1, Fxyd1, Gabarap, Gabarapl1, Gadd45a, Gas6, Gatad2a, Gdap2, Gdi2, Get3, Gfra1, Ghitm, Gipc1, Gja3,
Gjc3, Gltp, Gna12, Gnao1, Gpank1, Gpbp1, Gpd1l, Gpm6b, Gpr137b, Gpr160, Gpsm2, Grb2, Grid1, Grik3, Gskip, Gtf2f2, H3c13, H6pd, Hacd2, Haus7, Hdac6, Hdgf, Hebp2, Herc4, Hlcs,
Hmgn3, Hmgn5, Hmox1, Homer3, Hopx, Hsd17b8, Hsf4, Hsp90aa1, Hsp90ab1, Hsp90b1, Hspa8, Hspa9, Hspe1, Htr5a, Ift20, Ift25, Ing2, Inpp5a, Insig1, Ints12, Ints15, Ints3, Ipo5, Isy1, Itgb1bp1,
Itpk1, Ivns1abp, Jazf1, Jcad, Kars1, Kat14, Katnal2, Kcmf1, Kcnq2, Kif1a, Kif3a, Kif5b, Klf6, Klhl25, Kpna3, Kpna4, Kpnb1, Ksr1, Lamp3, Lap3, Larp1b, Lctl, Lgals1, Lgmn, Lim2,
Limd1, Lims1, Lman2l, Lpcat1, Lrp3, Lsamp, Lsg1, Lypd1, Map3k5, Map4, Mapk10, Mapk4, Mapre2, Mapt, Marchf2, Mars1, Mast2, Mbd2, Mboat1, Mcrip1, Mecr, Med16, Med7, Med9, Metrnl,
Mettl23, Mgmt, Mgrn1, Micu2, Mip, Mmd, Mob3b, Mocs2, Mrpl30, Mrpl50, Mrpl52, Mtfr1l, Mthfd2, Mtmr3, Mtpn, Mxd1, Mxd4, Myh7b, Mylk, Nabp2, Naca, Ndel1, Ndrg1, Ndrg4, Ndufb7,
Nek7, Nfic, Nfkbib, Ngef, Nicn1, Nkiras2, Nkx3-1, Nmt1, Nol12, Nol3, Nol7, Nop53, Nploc4, Nrcam, Nrg4, Nsa2, Nudt21, Oaf, Oga, Opa3, Orc2, Osbp, Osbpl5, Osgep, Otud1,
Pabpc1, Pacsin2, Pacsin3, Paip1, Paip2b, Paqr3, Park7, Parp6, Pax4, Pcbd2, Pcdhac2, Pcyt1a, Pde10a, Pde6d, Pde8a, Pdlim1, Pea15a, Pgap2, Pgap6, Pgs1, Phb1, Phlda3, Pi4k2b, Pias2, Pik3ca,
Pip4k2a, Pip5kl1, Pithd1, Pitpnb, Pkig, Pkp2, Pla2g6, Plaat3, Plcl2, Plekha4, Pmm1, Pmpcb, Pnpla8, Poldip2, Polr2e, Polr2j, Polr3c, Ppm1b, Ppm1f, Ppp1r11, Ppp1r15a, Ppp2cb, Ppp2r2d, Ppp4r2, Prdm16,
Prelid3b, Prickle1, Prkag2, Prokr2, Psmc2, Psmc4, Psmc5, Psmd1, Psmd12, Psmd9, Psme3, Ptp4a1, Ptpra, Ptpru, Qrich1, Qtman, R3hdm2, Rab35, Rab5b, Rabggtb, Rac1, Rack1, Rad23b, Rai2, Ralgds,
Ralgps2, Rap1a, Rap1b, Rbbp4, Rbm24, Rbm38, Rcan2, Rccd1, Rgs4, Rilpl1, Riok3, Rmc1, Rmnd5a, Rnf10, Rnf121, Rnf126, Rnf180, Rnf4, Rnpepl1, Rpa1, Rpap2, Rpf1, Rpl10, Rpl12, Rpl17,
Rpl18, Rpl21, Rpl22l1, Rpl23a, Rpl24, Rpl26, Rpl29, Rpl3, Rpl4, Rpl6, Rpl7, Rpl8, Rpl9, Rplp0, Rps10, Rps11, Rps19, Rps25, Rps27a, Rps6, Rps6ka2, Rps7, Rpsa, Rragc, Rragd,
Rtraf, Rxra, Rxrg, S1pr1, Sars1, Scfd1, Scrn2, Sec14l5, Sec61g, Serp1, Setd3, Sfrp1, Sfxn1, Shc1, Shtn1, Sirt2, Slc22a2, Slc25a38, Slc25a4, Slc26a7, Slc35b1, Smad1, Smap2, Smco3, Sms,
Smyd2, Smyd3, Snrpn, Snta1, Snx1, Snx22, Snx3, Sord, Sowaha, Spata7, Spns2, Sptbn2, Sqor, Add1, Sstr5, St13, St18, Stambpl1, Stau2, Stip1, Stk39, Stk40, Strap, Stub1, Stx11,
Suds3, Sumo3, Supt5, Sybu, Synm, Tab2, Tbc1d22a, Me1, Tdrd7, Tdrkh, Tecr, Tent5c, Tex2, Tfg, Thap4, Thap7, Tigd2, Tlk2, Tmco4, Tmem178, Tmem223, Tmem234, Tmem40, Tmem72, Tmem9b,
Tmod1, Tmtc2, Tmx1, Tnpo2, Tomm70a, Tppp3, Tprg1l, Trafd1, Trappc3, Trappc6b, Trim24, Trim26, Trim3, Triobp, Trir, Ttc1, Ttc12, Ttc27, Tulp2, Tyw5, Ube2b, Ube2d3, Ube2e3, Ube2g2, Ube2k,
Ube2m, Ube2o, Ubl4a, Ubl7, Ubqln1, Ubxn6, Uhrf2, Umps, Upf2, Urgcp, Use1, Usp4, Uspl1, Vcf1, Veph1, Vit, Vrk3, Vwc2, Wac, Washc3, Wbp2, Wnt7a, Wsb2, Xk, Ypel1,
Ypel2, Zc3h14, Zfand2a, Zfand6, Zfp354b, Zfp385a, Zfp91, Zfyve28, Zscan29, Zswim5, Zwilch

Down-regulated or lower (241):
Khsrp, Cspp1, Zfp219, Dennd11, Tgfbr1, Slc22a17, Pigq, Prkcq, Rin2, Khdrbs1, Rbbp6, Ssh3, Vsnl1, Fkbp10, Zfp710, Ambra1, Dnmt1, Gabbr1, Antxr1, Map7, Slc7a8, Ctsa, Arl14ep, Parp12, Akr1b1,
Tacr1, Zdhhc15, Cntf, Mdfic, Ntn4, Ildr2, Arhgap18, Ehd2, Klc2, Zbtb8b, Twsg1, Tnfaip8, Prkci, Wdr6, Cacnb3, Gdf11, Gprc5c, Arhgap1, Irak2, Fam135a, Nectin3, St3gal5, Aldh2, Hgsnat, Spats2,
Mlc1, Erap1, Mfge8, Smo, Elmo2, Stk10, Polr2b, Camk1d, Arhgef5, Bcl6, Scel, Fam131b, Proser2, Usp11, Fgf1, Lamc1, Ckap4, Stat3, Glmp, Mov10, Wtip, Fuca2, Arrb1, Ctsl, Tom1l2,
Adgrb2, Pmepa1, Ajuba, Tulp3, Klhl3, Ganab, Ptbp1, Golim4, Myo7a, Man2b2, Gja8, St8sia2, Dnajc6, Cnn2, Suclg2, Lrp10, Plekha1, Phgdh, Cntn6, Crb2, Rap2b, Cdc42ep1, ZNF23, Plcg1, Osbpl5,
Fstl1, Phlpp2, Tmpo, Pxdn, Ifngr1, Tor1aip2, Ltbp3, Lurap1, Tnik, Daam2, Zkscan2, Wfs1, Rbfox2, Atp1a1, Zfp618, Amotl1, Slc31a1, Ldha, Patz1, Sdc4, Tuft1, Ncam1, Hnrnpll, Gm2a, Sh3rf1,
Ext2, Hif1a, Asap2, Ddx11, Ttc28, Sorl1, Abat, Map3k1, Erlin2, Enpp1, Tmem260, Ccnjl, Podxl, Hs2st1, Trim35, Fnbp1l, Man1c1, Klf3, Tm9sf3, Lmo4, Kremen1, Xxylt1, Heg1, Pfkm, Cavin1,
Myo5b, Ddb1, Chd3, B3glct, Tns1, Zfp326, Add3, Znrf3, Prrx1, Akap8, Sfxn3, Cxcr4, Fbxo10, Slc15a2, Pomt2, Ass1, Lix1l, Cpq, Kirrel1, Spon1, Esyt1, Mesd, Rbm3, Calu, Xylt1,
Mboat7, Mat2a, Rbm20, Itga5, Slc35f3, Ptpn14, Olfml2a, Galnt18, Klhl2, Cnot12, Wsb1, Adamts5, Prkcsh, F2r, Nab2, Gns, Slc35b4, Dtx4, Igfbp7, Rasa4, Tia1, Scarb1, Ptgfrn, Susd2, Snapc1,
Tspan12, Lman1, Usp53, Zfp629, Impa1, App, Cmtm6, Ak3, Smad3, Speg, Reck, Foxo1, Rhob, Plch1, Map2k1, Lasp1, Caskin2, Ap3b2, Txndc5, Pax6, 2900026A02Rik, Carf, Aspm, Copg1, Dzip1,
Bmerb1, Ncapd2, Zfp697, Reg4, Mbtps1, Mycbp2, Bcl9, Galk2, Trpm1, Selenon, Pou6f1, ZNF782, Rnd3, Ccnd2, Tfrc, Tlcd5
